Gene list: BRD-K01121114_AT-MLPCN CSC-006_WSUDLCL2_6.0_h_10.0_um
Species: Homo sapiens
Database: Harmonizome dataset LINCS L1000 CMAP Signatures of Differentially Expressed Genes for Small Molecules
Set type: small molecule perturbation
Association: gene-small molecule associations by differential expression of gene following small molecule perturbation
Measurement: gene expression by L1000 assay

Increased expression (66):
LTF, S100P, CD24, CEBPB, CXCL14, MMP7, CBLB, TOX3, SFRP4, COL14A1, 1060P11.3, ASNS, ARG2, CA2, CEACAM6, CEACAM5, STX1A, LGALS3, CTH, ATF4, CEACAM1, TSPAN8, CXCL12, PCLO, TRIB3,
TUBB2B, IGL, TSC22D3, CDA, PIP5K1B, HLA-DQA1, ADAMTS5, CASP10, PHYH, PLSCR3, SFRP1, AARS1, STOM, PCK2, SLC39A6, CCND2, NID2, PMAIP1, SLC1A4, ATF5, XBP1, LGR5, SLC7A1, STC2, OLFM4,
CREB3L2, CP, HOMER1, GARS1, YARS1, CREG1, HERPUD1, CELF2, YBX3, ALCAM, MATN2, DDIT4, CARS1, GDF15, CYP1B1, RNF167

Decreased expression (39):
ADA BCL6 BHLHE40 CD1E CKB CNPY3 CPA3 CSRP1 CTNND1 DCK DNAJB1 FABP5 GPR183 IGFBP4 ITM2C KCTD12 KLF4 LAMP3 LRRC41 MAGEA12 METRN NT5DC2 PLK1 PLOD2 RASGRP1
RIN2 RNASE1 SCGB1A1 SERPINF1 SFTPA2 SFTPC SFTPD SGK1 SLC1A1 SPON1 SYNPO TLR4 TMEM45A TPSAB1
